Organism: Homo sapiens
Source: Enrichr library LINCS L1000 Chem Pert
Set type: genes differentially expressed after treatment with a drug or compound
Resource: https://clue.io/

Up-regulated or higher (173):
STC1, ATP2C1, NTS, LY6E, SCD5, CCL8, SMA4, AOC3, RBP1, COL4A5, PRR7, MXRA7, ABHD17A, GRN, SSR4, LRRC17, ALCAM, MDFIC, C7, MAGEA6, RAI2, EPHX1, EGR1, ZNF652, ETV1,
TUSC3, FOLR1, PLPP2, APLP2, PRSS21, COL21A1, ANOS1, MAOA, P4HA1, LAMP2, MEIS2, BCAP31, ADIPOQ, CMTM6, EEF1A2, WASF3, SHANK2, EIF5A, IFITM1, IDS, SLC35A3, TYROBP, ZBTB38, DHRS3, COG5,
GHR, CXCL10, PIR, HMGN5, BST2, TMEM158, SOX17, FOXF1, DPT, DMTF1, IFT57, CD320, REEP1, PTPRC, HSPB8, GYG2, MEIS1, GULP1, ENPEP, FOS, RCN2, FOSB, LOC100170939, ALDH5A1, MDM2,
LGALS3BP, YME1L1, CSTA, MMP9, PLS3, IL13RA2, FAM3C, GALNS, SCARB2, COX17, PSMB9, NR4A2, LTBP1, DDOST, SERPING1, HSP90B1, ADH1B, SFTPB, TFPI, SCGB1A1, LOC100272216, PRKAR2B, ANKRD36B, CHST12, EGFL6,
FBLN1, FLNA, BCL11A, PLD3, COLEC12, CREG1, EXOSC4, HACD2, HCAR3, NDUFA1, CES1, GPM6A, ASNS, TGFB1, XAF1, HLA-C, CAMP, SLIT2, AKAP9, CPD, ASPN, PFKM, MAN2B1, PERP, SLC6A8,
NRP1, METRN, EML1, HGF, IFI30, KRT19, RAB11FIP1, HIP1, DNPH1, CTSD, KCNJ2, IL6ST, H4C8, BSG, TSPAN3, KRT13, PON2, CD47, SELENOP, PCOLCE2, ISYNA1, BCHE, HLA-DQA1, GUSBP3, SEL1L3,
H1-2, CYP4B1, SELENBP1, C2CD2L, CDC42, CADM1, RSAD2, SCG2, ENO2, FMO2, MAGEA3, CLU, SCPEP1, BEX3, LAMP3, TMBIM6, CRTAP, CTSC, BACE2, CFD, EFEMP1, TMEM164, ATP2B4

Down-regulated or lower (138):
- KLK6 (kallikrein related peptidase 6)
- CDCA4 (cell division cycle associated 4)
- S100P (S100 calcium binding protein P)
- CDC42EP3 (CDC42 effector protein 3)
- BBOX1 (gamma-butyrobetaine hydroxylase 1)
- CCNB2 (cyclin B2)
- KLK10 (kallikrein related peptidase 10)
- PTX3 (pentraxin 3)
- PARP2 (poly(ADP-ribose) polymerase 2)
- FOSL1 (FOS like 1, AP-1 transcription factor subunit)
- INSIG1 (insulin induced gene 1)
- CEACAM5 (CEA cell adhesion molecule 5)
- SMAP1 (small ArfGAP 1)
- PWP1 (PWP1 homolog, endonuclein)
- HOXC10 (homeobox C10)
- TIMM9 (translocase of inner mitochondrial membrane 9)
- KRT14 (keratin 14)
- KRT7 (keratin 7)
- ASS1 (argininosuccinate synthase 1)
- TMX4 (thioredoxin related transmembrane protein 4)
- AOC1 (amine oxidase copper containing 1)
- FHL2 (four and a half LIM domains 2)
- PROM1 (prominin 1)
- COMP (cartilage oligomeric matrix protein)
- USP22 (ubiquitin specific peptidase 22)
- PAX8 (paired box 8)
- ACSL3 (acyl-CoA synthetase long chain family member 3)
- RFTN1 (raftlin, lipid raft linker 1)
- HSPH1 (heat shock protein family H (Hsp110) member 1)
- PSMG1 (proteasome assembly chaperone 1)
- RIOK3 (RIO kinase 3)
- CANT1 (calcium activated nucleotidase 1)
- HOXA10 (homeobox A10)
- NRN1 (neuritin 1)
- KRT17 (keratin 17)
- TACSTD2 (tumor associated calcium signal transducer 2)
- MCM3 (minichromosome maintenance complex component 3)
- MKI67 (marker of proliferation Ki-67)
- RAB14 (RAB14, member RAS oncogene family)
- UAP1 (UDP-N-acetylglucosamine pyrophosphorylase 1)
- BIN1 (bridging integrator 1)
- NFIB (nuclear factor I B)
- RNF138 (ring finger protein 138)
- PCNA (proliferating cell nuclear antigen)
- SPOCK1 (SPARC (osteonectin), cwcv and kazal like domains proteoglycan 1)
- PNP (purine nucleoside phosphorylase)
- RAE1 (ribonucleic acid export 1)
- GABRP (gamma-aminobutyric acid type A receptor subunit pi)
- HSPA8 (heat shock protein family A (Hsp70) member 8)
- GINS2 (GINS complex subunit 2)
- PTP4A1 (protein tyrosine phosphatase 4A1)
- DNAJB1 (DnaJ heat shock protein family (Hsp40) member B1)
- HDAC2 (histone deacetylase 2)
- CLTA (clathrin light chain A)
- SOX9 (SRY-box transcription factor 9)
- IRS2 (insulin receptor substrate 2)
- INHBB (inhibin subunit beta B)
- IGF1R (insulin like growth factor 1 receptor)
- VAPA (VAMP associated protein A)
- MSMB (microseminoprotein beta)
- SYNCRIP (synaptotagmin binding cytoplasmic RNA interacting protein)
- NEFH (neurofilament heavy chain)
- CCNA2 (cyclin A2)
- PLK1 (polo like kinase 1)
- PLPP3 (phospholipid phosphatase 3)
- BTG1 (BTG anti-proliferation factor 1)
- WTAP (WT1 associated protein)
- TUBB3 (tubulin beta 3 class III)
- SMPDL3A (sphingomyelin phosphodiesterase acid like 3A)
- USP1 (ubiquitin specific peptidase 1)
- BASP1 (brain abundant membrane attached signal protein 1)
- SPINK1 (serine peptidase inhibitor Kazal type 1)
- ABL1 (ABL proto-oncogene 1, non-receptor tyrosine kinase)
- TYMS (thymidylate synthetase)
- MSH6 (mutS homolog 6)
- SLC1A1 (solute carrier family 1 member 1)
- MRPS2 (mitochondrial ribosomal protein S2)
- TCN1 (transcobalamin 1)
- LSM6 (LSM6 homolog, U6 small nuclear RNA and mRNA degradation associated)
- TUBB4B (tubulin beta 4B class IVb)
- PHF20 (PHD finger protein 20)
- LTF (lactotransferrin)
- VDAC1 (voltage dependent anion channel 1)
- KLK5 (kallikrein related peptidase 5)
- UBE2I (ubiquitin conjugating enzyme E2 I)
- NDC80 (NDC80 kinetochore complex component)
- PACSIN2 (protein kinase C and casein kinase substrate in neurons 2)
- RBPJ (recombination signal binding protein for immunoglobulin kappa J region)
- VCAN (versican)
- TRAPPC3 (trafficking protein particle complex subunit 3)
- BRD3 (bromodomain containing 3)
- KLF4 (KLF transcription factor 4)
- RNPS1 (RNA binding protein with serine rich domain 1)
- EXOSC8 (exosome component 8)
- IGFBP4 (insulin like growth factor binding protein 4)
- CTBP2 (C-terminal binding protein 2)
- HSPA6 (heat shock protein family A (Hsp70) member 6)
- HMOX1 (heme oxygenase 1)
- CDC20 (cell division cycle 20)
- HK1 (hexokinase 1)
- MELK (maternal embryonic leucine zipper kinase)
- NTRK2 (neurotrophic receptor tyrosine kinase 2)
- CSGALNACT1 (chondroitin sulfate N-acetylgalactosaminyltransferase 1)
- RAD23B (RAD23 nucleotide excision repair protein B)
- TSPYL5 (TSPY like 5)
- TFAP2B (transcription factor AP-2 beta)
- MARCKS (myristoylated alanine rich protein kinase C substrate)
- TUBA4A (tubulin alpha 4a)
- S100A7 (S100 calcium binding protein A7)
- ATP1B1 (ATPase Na+/K+ transporting subunit beta 1)
- XBP1 (X-box binding protein 1)
- KRT6B (keratin 6B)
- PEG10 (paternally expressed 10)
- MYBPC1 (myosin binding protein C1)
- IGFBP5 (insulin like growth factor binding protein 5)
- UBE2C (ubiquitin conjugating enzyme E2 C)
- IVNS1ABP (influenza virus NS1A binding protein)
- MAL (mal, T cell differentiation protein (MAL blood group))
- IDI1 (isopentenyl-diphosphate delta isomerase 1)
- TUBB2A (tubulin beta 2A class IIa)
- SERPINB5 (serpin family B member 5)
- TXLNA (taxilin alpha)
- TMPO (thymopoietin)
- HNRNPDL (heterogeneous nuclear ribonucleoprotein D like)
- PFKP (phosphofructokinase, platelet)
- FZD7 (frizzled class receptor 7)
- CDC25B (cell division cycle 25B)
- MARCKSL1 (MARCKS like 1)
- TNFRSF11B (TNF receptor superfamily member 11b)
- RFC3 (replication factor C subunit 3)
- HMGCS1 (3-hydroxy-3-methylglutaryl-CoA synthase 1)
- NUP62 (nucleoporin 62)
- TFAP2C (transcription factor AP-2 gamma)
- SLC16A3 (solute carrier family 16 member 3)
- EIF4A3 (eukaryotic translation initiation factor 4A3)
- CENPU (centromere protein U)
- NOP56 (NOP56 ribonucleoprotein)
- CD24 (CD24 molecule)

Set: LJP007 HA1E 24H-CGP-60474-0.12
